# CPC006 HT29 6H-trifluoperazine dihydrochloride-10.0

Organism: Homo sapiens
Source: Enrichr library LINCS L1000 Chem Pert
Set type: genes differentially expressed after treatment with a drug or compound
Resource: https://clue.io/

Up-regulated or higher (13):
- ADH5 (alcohol dehydrogenase 5 (class III), chi polypeptide)
- ARF6 (ARF GTPase 6)
- ARHGEF15 (Rho guanine nucleotide exchange factor 15)
- CA14 (carbonic anhydrase 14)
- CBLL1 (Cbl proto-oncogene like 1)
- CDH3 (cadherin 3)
- CLPX (caseinolytic mitochondrial matrix peptidase chaperone subunit X)
- CLTA (clathrin light chain A)
- FYN (FYN proto-oncogene, Src family tyrosine kinase)
- HTR5A (5-hydroxytryptamine receptor 5A)
- JUN (Jun proto-oncogene, AP-1 transcription factor subunit)
- NOTCH1 (notch receptor 1)
- VAV3 (vav guanine nucleotide exchange factor 3)

Down-regulated or lower (6):
GJB3 AURKA GAP43 IMPG1 FAM120A NOS3
